Fluvoxamine (maleate)_NCI-H596
Homo sapiens, Harmonizome dataset Tahoe Therapeutics Tahoe 100M Perturbation Atlas

Fluvoxamine (maleate) perturbation in NCI-H596 cell line (Tahoe Therapeutics)

Set type: drug perturbation
Association: gene-drug perturbation associations by differential expression of gene following drug perturbation
Measurement: gene expression by RNA-seq

Increased expression (64):
- MYO1E (myosin IE)
- NFAT5 (nuclear factor of activated T cells 5)
- DST (dystonin)
- SPTBN1 (spectrin beta, non-erythrocytic 1)
- SLC2A3 (solute carrier family 2 member 3)
- HSP90AA1 (heat shock protein 90 alpha family class A member 1)
- DCBLD2 (discoidin, CUB and LCCL domain containing 2)
- CTNND1 (catenin delta 1)
- DLG1 (discs large MAGUK scaffold protein 1)
- PTPN12 (protein tyrosine phosphatase non-receptor type 12)
- HUWE1 (HECT, UBA and WWE domain containing E3 ubiquitin protein ligase 1)
- NKD1 (NKD inhibitor of Wnt signaling pathway 1)
- AKAP13 (A-kinase anchoring protein 13)
- DSCAM (DS cell adhesion molecule)
- FTH1 (ferritin heavy chain 1)
- AKAP12 (A-kinase anchoring protein 12)
- FYN (FYN proto-oncogene, Src family tyrosine kinase)
- RBM39 (RNA binding motif protein 39)
- ATXN1 (ataxin 1)
- ARHGAP32 (Rho GTPase activating protein 32)
- RPS3 (ribosomal protein S3)
- RORA (RAR related orphan receptor A)
- NRG1 (neuregulin 1)
- EZR (ezrin)
- HMGA2 (high mobility group AT-hook 2)
- GSK3B (glycogen synthase kinase 3 beta)
- ANXA2 (annexin A2)
- TMTC2 (transmembrane O-mannosyltransferase targeting cadherins 2)
- LPP (LIM domain containing preferred translocation partner in lipoma)
- RPL26 (ribosomal protein L26)
- ROBO2 (roundabout guidance receptor 2)
- FTL (ferritin light chain)
- ASPH (aspartate beta-hydroxylase)
- LMO7 (LIM domain 7)
- RNF213 (ring finger protein 213)
- CDH13 (cadherin 13)
- RABGEF1 (RAB guanine nucleotide exchange factor 1)
- CANX (calnexin)
- SP100 (SP100 nuclear body protein)
- ELL2 (elongation factor for RNA polymerase II 2)
- CD2AP (CD2 associated protein)
- ERRFI1 (ERBB receptor feedback inhibitor 1)
- VIM (vimentin)
- PPFIBP1 (PPFIB scaffold protein 1)
- RAB10 (RAB10, member RAS oncogene family)
- HNRNPA2B1 (heterogeneous nuclear ribonucleoprotein A2/B1)
- NAMPT (nicotinamide phosphoribosyltransferase)
- B2M (beta-2-microglobulin)
- PLOD2 (procollagen-lysine,2-oxoglutarate 5-dioxygenase 2)
- P4HA1 (prolyl 4-hydroxylase subunit alpha 1)
- BIRC6 (baculoviral IAP repeat containing 6)
- BACE2 (beta-secretase 2)
- IGFBP3 (insulin like growth factor binding protein 3)
- CNOT2 (CCR4-NOT transcription complex subunit 2)
- PPP3CA (protein phosphatase 3 catalytic subunit alpha)
- CD36 (CD36 molecule (CD36 blood group))
- EGFR (epidermal growth factor receptor)
- MYOF (myoferlin)
- IMMP2L (inner mitochondrial membrane peptidase subunit 2)
- JARID2 (jumonji and AT-rich interaction domain containing 2)
- TMSB10 (thymosin beta 10)
- FLNB (filamin B)
- PTPRM (protein tyrosine phosphatase receptor type M)
- CTNNA1 (catenin alpha 1)

Decreased expression (67):
- CD55 (CD55 molecule (Cromer blood group))
- PDE10A (phosphodiesterase 10A)
- GAPDH (glyceraldehyde-3-phosphate dehydrogenase)
- PDE4D (phosphodiesterase 4D)
- RBPJ (recombination signal binding protein for immunoglobulin kappa J region)
- PSD3 (pleckstrin and Sec7 domain containing 3)
- EXT1 (exostosin glycosyltransferase 1)
- NALF1 (NALCN channel auxiliary factor 1)
- ERO1A (endoplasmic reticulum oxidoreductase 1 alpha)
- DOCK4 (dedicator of cytokinesis 4)
- FNDC3B (fibronectin type III domain containing 3B)
- FAM13A (family with sequence similarity 13 member A)
- AGAP1 (ArfGAP with GTPase domain, ankyrin repeat and PH domain 1)
- IGF2 (insulin like growth factor 2)
- TRIO (trio Rho guanine nucleotide exchange factor)
- OGA (O-GlcNAcase)
- FMNL2 (formin like 2)
- ANKRD12 (ankyrin repeat domain 12)
- EFNA5 (ephrin A5)
- PABPC1 (poly(A) binding protein cytoplasmic 1)
- MAML2 (mastermind like transcriptional coactivator 2)
- HSPA5 (heat shock protein family A (Hsp70) member 5)
- CCNI (cyclin I)
- KDM2A (lysine demethylase 2A)
- SBF2 (SET binding factor 2)
- HSP90B1 (heat shock protein 90 beta family member 1)
- PITPNC1 (phosphatidylinositol transfer protein cytoplasmic 1)
- MYCBP2 (MYC binding protein 2)
- SPAG9 (sperm associated antigen 9)
- LAMA4 (laminin subunit alpha 4)
- GBE1 (1,4-alpha-glucan branching enzyme 1)
- HSP90AB1 (heat shock protein 90 alpha family class B member 1)
- TPT1 (tumor protein, translationally-controlled 1)
- TENM3 (teneurin transmembrane protein 3)
- PRRC2C (proline rich coiled-coil 2C)
- ALCAM (activated leukocyte cell adhesion molecule)
- AKAP9 (A-kinase anchoring protein 9)
- GPRC5A (G protein-coupled receptor class C group 5 member A)
- PTMA (prothymosin alpha)
- SMYD3 (SET and MYND domain containing 3)
- KMT2C (lysine methyltransferase 2C)
- FN1 (fibronectin 1)
- ZNF292 (zinc finger protein 292)
- INHBA (inhibin subunit beta A)
- GNPDA1 (glucosamine-6-phosphate deaminase 1)
- RPS6 (ribosomal protein S6)
- GOLGA4 (golgin A4)
- MAP4K4 (mitogen-activated protein kinase kinase kinase kinase 4)
- RBM25 (RNA binding motif protein 25)
- VCL (vinculin)
- EIF1 (eukaryotic translation initiation factor 1)
- STC1 (stanniocalcin 1)
- ANO6 (anoctamin 6)
- SDK1 (sidekick cell adhesion molecule 1)
- DOCK5 (dedicator of cytokinesis 5)
- KTN1 (kinectin 1)
- HNRNPU (heterogeneous nuclear ribonucleoprotein U)
- MT2A (metallothionein 2A)
- NAV1 (neuron navigator 1)
- MMAB (metabolism of cobalamin associated B)
- SLTM (SAFB like transcription modulator)
- ITGB1 (integrin subunit beta 1)
- RAD51B (RAD51 paralog B)
- NDRG1 (N-myc downstream regulated 1)
- ASH1L (ASH1 like histone lysine methyltransferase)
- PRKCA (protein kinase C alpha)
- KMT2E (lysine methyltransferase 2E (inactive))
